Silenced gene: ZNF518A
Species: Homo sapiens
Database: CM4AI KOLF21J CRISPRi Gene Perturbation Atlas, Harmonizome

Up-regulated genes (230):
ABCC3, ACAN, ACSBG2, ACSM4, ACTA1, ADAM2, ADAMTS18, ADGRG7, AGXT2, ALKBH2, ALOX5AP, ANKRD49, ANKRD55, AP1M1, APOL3, ARHGEF28, ARPC5, ASB15, B4GALNT1, BMP8B, BMX, BRINP2, BTBD19, BTC, C16orf78,
C1R, C2orf66, C3orf80, CABCOCO1, CCDC17, CCDC9B, CD27, CD34, CDHR4, CDR2L, CFAP126, CFAP157, CFAP299, CFAP45, CHRNA10, CITED1, CLEC20A, CNN1, COX6A2, CPS1, CR1L, CRYBB2, CSNK2A2IP, CT55, CTAGE4,
CTIF, CXCR2, CYSRT1, DAGLB, DDX53, DEPP1, DNAAF6, DRC5, DRD2, DRD5, EDAR, EFCAB12, EMP1, ENTPD8, ERFE, ERN2, FAM76A, FBN3, FEM1A, FGF21, FGFBP1, FOXC1, GAB3, GABRG1, GALP,
GAPDHS, GATA5, GCSAM, GGN, GGTA1, GJB5, GLRA3, GMCL2, GNGT1, GPR141, GPR22, GPR26, GRIN2C, H4C15, HAS1, HAVCR1, HEATR6, HMCES, HRG, HS3ST6, HSD11B1, HUS1B, IFITM5, IFNK, IL2RA,
ISL2, JAML, KLHDC8A, KLK4, KLLN, KRT23, KY, LAIR1, LGALS3BP, LHFPL7, LILRA2, LMX1B, LOC122526780, LOC124901449, LRRC32, LRRIQ4, MAGEC3, MCHR1, MEAK7, MEPE, MINPP1, MS4A12, MTIF2, MYL12B, MYL6,
NACA2, NIBAN3, NKAPL, NLRP11, NOTCH4, NPIPB8, NRSN1, NSUN7, OAS1, OAS3, OPRL1, OR11G2, OR1R1, OR2A14, OR3A3, OR5B21, PARP3, PAX3, PCDHGA3, PDCD1, PEX12, PFN4, PHC2, PHF5A, PLAAT4,
PNMA8C, PNPLA1, POU4F1, PRB1, PRRX1, PSD2, PTCHD4, PTPRH, RAG1, RASAL1, RBM20, RBP4, RETNLB, RGS8, RHOJ, RIIAD1, RNASE10, RNF212, RPAP2, RPL34, S100Z, SBK3, SCGB3A1, SCRT2, SELE,
SEPTIN12, SERINC1, SH2D7, SHC4, SLC11A1, SLC16A9, SLC35G1, SLC38A7, SLC5A9, SLC6A18, SLC6A20, SLC7A9, SLCO3A1, SLURP2, SMAD9, SOHLH2, SPAG8, SPDYE10, SPMAP1, SPOCK2, SRGN, SRSF4, ST6GALNAC2, STARD3NL, SUN3,
SUSD2, TBC1D3B, TDRD1, TEKT2, TEKT5, TERB1, TEX26, TGM2, TIGD1, TKTL1, TMC8, TMEM151A, TMEM79, TMPRSS11F, TMPRSS12, TNFRSF12A, TRPV3, TSHZ1, TXNDC8, UBA6, USP5, VAV2, VPS35, VTCN1, VWC2L,
YJU2, ZAR1, ZBTB7B, ZNF703, ZNF721
